Gene set: CDK19_knockdown_148_GSE32108
Species: Homo sapiens
Database: Harmonizome dataset GEO Signatures of Differentially Expressed Genes for Kinase Perturbations
Study: GSE32108
Link: http://www.ncbi.nlm.nih.gov/geo/query/acc.cgi?acc=GSE32108
Set type: kinase perturbation
Association: gene-kinase associations by differential expression of gene following perturbation of kinase
Measurement: gene expression by microarray

Increased expression (300):
RPL41, TECPR2, ZDHHC8BP, SLC25A5-AS1, METTL15, GEMIN2, AMBRA1, CMPK2, HOXA4, CFHR3, AVL9, SLCO4C1, SLC11A2, OSBPL10, TNP1, SDK1, TMEM52B, LRRC8B, FNTB, ABLIM1, SOS1, LONRF1, SMIM20, ARHGAP10, DRC9,
POLD3, FGF9, PLN, ZNF569, MGAT4EP, CLTC, SLC9A5, NBEAP1, DCPH1, GLIS1, KRAS, ZNF594, EVI5, KLF2, MAP3K2, LSM5, PIGU, TRPC5OS, CRYBB2, P4HA3, ZNF233, MTAP, LMBRD1, NDUFAF8, SEC14L2,
HPRT1, ACOX1, CLASP2, TTL, USP15, ATXN7, STATH, LOC340581, TES, LOC100289058, KRT20, RNF38, GPANK1, FAM135A, VAPB, CIMAP1D, ATP6V0A2, ATP5F1B, FBXO21, DCTN4, EIF4ENIF1, RSBN1L, HHLA2, CALM2, UGT2B4,
DGCR5, ODAD2, FPR1, HS6ST2, RIC8B, ASPA, C8orf88, EPDR1, IL21R, DPPA4, RAB14, EIF2S2, BCDIN3D-AS1, LINC00942, SHANK2-AS3, GRM1, FXR1, SYNJ2, TEKT2, LINC01209, MAPK1, CENPN, SEC62, ADAMTS19, ATP23,
TMEM161B, TENM3, NDUFAB1, PSMD13, CACNA2D2, DSCC1, CDH19, TAAR8, RNF40, BCAT1, CBR3, SCGB1D1, AASDHPPT, MRPL42, SAP130, GBP5, GNRHR, C1orf21, RRAGD, ZDHHC15, LOC440346, LINC00639, AURKAIP1, USP3, OLA1,
UBC, ACTR3, AKR1B1, FCAMR, ANKRD46, MRPS16, GRIN2A, JTB, POLR1HASP, LOC101926960, TCF12, PPARGC1A, EMC1, SNRNP25, RPS10, ZBTB21, ANO4, ACTG1, KLRC3, LOC151174, HIRIP3, ANO1, LARGE-AS1, INPP5D, SAMSN1,
TIMM9, MRPL17, SCLY, FAM20A, VMA21, CYP4F2, PTPRCAP, AHSG, CNIH4, RNF4, EML5, RTP3, MS4A8, INHBB, ZMYND11, TSPYL1, TMEM74, ANKRD30B, FARS2, PPM1E, SPTB, RPL19, LDHB, TUBGCP2, AKR1B10,
HAUS6, ZKSCAN3, IARS1, TXNL1, PEX12, IL12B, LOC100128176, TMEM106A, MICOS10, SPOPL, TCEANC2, DYNC1LI2, INTS13, GPR22, GLRX3, SHF, SLC13A1, LILRA2, LSM8, PLAAT3, LONP1, ANKRD39, DSEL, ASPH, IQCF6,
DHX8, KCND1, POP4, SH3GL1, TNNI1, BTLA, RTF2, MED16, IREB2, RERE, PAK2, GOLM2, SYP, KCND3, DYDC1, TMEM45B, FLT1, GLIS3, DENND1B, UQCC4, FAM216A, RCC1L, ZMYM2, PLEKHN1, C5orf24,
SNAPIN, CUL7, MMACHC, FRRS1, NEFM, PPP3R2, FOXD4, FGGY, RPS18, TRPV6, POLH, OAZ1, NXN, TOX3, KCTD10, AQP4, PDE7A, SMAD5, MBNL1, DHRSX, RYK, LOC729652, NTMT1, ESM1, HFM1,
JKAMP, CTD-2118P12.1, STUB1, BCL2, SREK1IP1, SEPTIN11, COPS9, COMT, KXD1, EIF2AK2, C6orf118, LRRN1, ZNF440, CNTN1, INKA2-AS1, MSL1, CBX6, ST6GAL1, ZRANB1, GRID1-AS1, CC2D1B, WWOX, CAMK2B, SEC14L4, DSC1,
GYPE, LOC101929164, PRM3, VWA8-AS1, ATP8A1, TMX4, CIDEC, ZDHHC20, CMC2, MTMR3, FAM53B, PLCH1, FAM91A1, TSLIG3B, CALR3, CSNK1G3, STARD13, PARP10, WDR37, ZNF385B, TTC41P, FRS2, AHR, LOC646214, LYRM7

Decreased expression (300):
CNGB1, LY86-AS1, TRO, CYP1A2, ADGRL1, COL26A1, ANKHD1, TRAPPC2L, HDGFL3, LINC00682, FAHD2CP, DRD1, MAPKBP1, KDM1B, SLC9A2, ESRP2, ATP1A1, AGFG2, TTTY14, SYTL3, HS3ST4, LOC79999, SCARNA17, MUC20, ZIC4,
LINC00673, LOC101929694, SMAD6, BAHCC1, AGBL4, NFIX, RXRA, GATD1, LOC340017, TTN, WDR59, LCK, MAPK8IP3, EFS, GPLD1, LDLRAD4, RPH3AL, AGXT, UBQLN4, SSBP3, ZNF510, ANKRD36C, CSN1S2AP, SERPINB13, ILDR1,
SLC2A9, BOC, PRSS35, LOC643711, SRL, CHD1L, C1QTNF7, PHGR1, SH2D3A, UBAP1L, LOC101929517, LOC339593, LOC101927914, PTCHD1, CDC50B, ABO, S100A7A, PTCRA, ARRDC2, HRES1, TMEM232, DPPA2, MGP, C2CD4B, MRPL19,
PGLYRP2, SPMIP11, CDC42BPA, ARMCX4, SMTN, ARFRP1, CDK9, TAB1, P2RX5, SPTBN4, UQCC5, METTL22, AMELY, TCEAL2, SMS, APELA, FLJ25758, ORM1, HLA-F-AS1, LOC101928401, TPSB2, RPL22L1, IBTK, TP53AIP1, PCARE,
TLNRD1, POMC, TTLL9, SVEP1, LIPJ, LINC02210, ACVR2B-AS1, LILRA4, KCNJ2-AS1, C7, CAVIN4, COL6A2, WNK4, CLNK, TMEM8B, EDDM3A, ICA1, SRRM2-AS1, ABCB7, PSD2, NEXMIF, LOC286370, GUSBP11, PARD6G, MIER2,
SMURF1, ADRA1A, ZNF542P, NPR3, ERVMER61-1, DBH, DNAAF3, WDR49, CEP131, CFAP91, MGAT5B, SULT2A1, DTNB, ARHGEF7, ZFY, SRPX2, PEX5L, SEZ6L, LINC00689, SCGB2A1, PLPBP, ISYNA1, EHMT2, HTR2A, ARHGEF12,
SAMTOR, KCNQ1OT1, ANGPT2, ITPKB, CXCR6, RAMP1, CRH, PTGDS, TRAF3IP2-AS1, RECQL5, CTNNA2, PLBD1, PSMG4, CLDN4, LRRTM4, NEURL1, CAMSAP3, ACBD6, H3C11, NPR2, MSR1, ETNK2, GAGE3, ARHGAP24, RBM47,
CBX2, RHAG, CCDC144A, FAM184B, PNOC, CLK2, LTB, LOC339666, LINC01169, ZNF415, CHCHD6, IL17C, HSFX2, RBP4, SILC1, XPNPEP2, MCF2, CHRNA3, CD28, AGK, SLC7A2, INSYN1, IQCN, SLIT2, RNF212,
ZNF224, EPHB6, KRTAP2-4, MYCN, IL17RD, QRICH2, PHLPP1, ASXL1, GALNT6, LOC286238, PRPSAP1, KIAA0509, CRNDE, RAB3GAP1, MLLT10, CYLC2, CTNND1, MAST1, PRAM1, SNRNP70, LOC100506699, ABHD11, ZC3HAV1L, ARHGEF1, CSDC2,
H2BC7, NYX, RPL32P3, BRD8, FGF13, LOC100505718, OSBPL7, FGFR3, PYGO2, NUDT1, RIIAD1, CD248, KCNN4, COLCA1, RBBP5, ADAMTSL4, DCT, AJAP1, KDM4C, GDF2, TNXB, FEZ2, ATP5MC2P1, BAIAP2L2, LIME1,
VCX2, EDARADD, ARTN, ABCD2, CACNG3, ZC3H7B, CCDC28B, HCRTR1, ZSCAN12P1, MAPK8IP2, SPRY4, IGSF9B, PPIEL, PPP2R2B, CYTIP, RAB20, CACTIN, FLG, SIRPB2, ADAM30, OR1Q1, PCDH9, PLEKHO1, TRDV3, HAR1A,
FKBP1A, CLDN11, ZNF674, PGBDF, SIGLECL1, ZNF84, MCU, YES1, FCRLA, HNMT, AGPAT2, IGLL1, STX8, ZNF875, ZNF746, KCNQ2, SOAT2, GRM8, KLF13, SIN3B, MYL11, TMC7, LOC646241, BMERB1, H4C7
